Perturbed factor: Gata4 (DataSet_11_347)
Species: Mus musculus
Database: KnockTF
Method: differential expression after knockdown or knockout of a transcription factor or cofactor; direction is not given

Most changed genes, in the source's order (200):
Ccdc166, Dio2, C2cd4c, Cbfa2t3, Treml2, Psg22, Sycp1, Scg3, Aldh8a1, Gpr37, Tcp10b, Gm4871, Serpina3b, Cyp11b1, Lrrn4, Tmem151b, Asb12, Slc26a10, Unc93a, 2410004I01Rik, Wif1, Mospd4, Tmie, Prnd, Prg2,
Nlrc4, Usp17le, Zfp366, Gja10, Kng2, Erbb4, Ipcef1, 9630028H03Rik, 4833427F10Rik, C1rb, Wnt7a, Mboat4, Gm3383, Mc5r, Alx3, Esrrb, Tulp2, Cps1, Acbd7, Ces1f, Tbr1, Ankfn1, Krt8, Vsig8, Gpr55,
4732471J01Rik, S100a8, Rasl2-9, 1700057H15Rik, Scarna10, Cd200r2, Cntnap5a, Gzme, Ltb4r2, Tnni1, Sult2b1, Slc44a4, Zmynd10, Kcnq2, Gsdma, Serpina1f, Stxbp5l, Slc5a7, Nmur1, Chit1, Lypd6b, Gcnt3, Hoxa13, Npy5r, Cnpy1,
Tecrl, St6galnac3, Fank1, Tdrd9, Ceacam2, Top6bl, Gm5460, Ccdc152, 9530052E02Rik, S1pr5, Scin, Mcpt8, Rsph4a, Fgf23, Ptgds, Slpi, 4930524B15Rik, Galr2, Wscd1, Irf4, Trp63, Tmprss15, Proc, Dkk1, Cdhr5,
Tgm4, Atp6v1g3, Hsd3b6, Slc5a11, Fam151a, Kcnh4, Arhgap36, Cldn11, 1700018A04Rik, Abcc8, Cmtm5, Bbox1, Dmrta1, Tmprss12, Lingo3, Vtcn1, Fam181b, Brsk2, Ang4, Otof, Mansc4, Kcng1, Akr1c18, Ramp3, Ecel1,
Tmed6, Ltf, Cryba4, Nat8l, Itih4, Morc2b, Cox7a1, D730045A05Rik, 0610031O16Rik, Slc6a12, Wfdc18, Dach2, Pik3r6, Il1rl1, Pdlim3, Tbx21, Col26a1, Ripk4, Fgfr4, Rnf151, Bmp7, Ceacam16, Hnf4a, Usp44, Rab37,
Fam217a, Adipoq, Ildr1, Ms4a10, Cnnm1, Fscn2, Il24, Syt2, Meig1, Lmx1a, Il2, Trpc4, Col9a2, Klb, Dmp1, Klrg1, Klrd1, Scnn1b, Fgf15, Gpr83, Hhatl, Cpne4, Foxh1, Lyl1, Cdhr3,
Slc17a2, Cer1, Hoxa11, Hrc, Ttc36, Cd79b, Mpped1, Nkx2-3, Gpr4, Sprn, Klk9, Gp5, Cited1, 9630028B13Rik, AU021092, Tarm1, Kcnip1, Cadps, Nyap2, Myh13, Krt5, Gpr84, Pilrb2, Cyp2c65, 4930444P10Rik
